Organism: Homo sapiens
Source: Enrichr library LINCS L1000 Chem Pert
Set type: genes differentially expressed after treatment with a drug or compound
Resource: https://clue.io/

Up-regulated or higher (209):
AARS1 ABCA5 ABCA6 ABI2 ABLIM1 ACTG1 ADCYAP1 ADH5 AHR AKR1B1 ALDH1L1 ALDH3A1 ALG12 ALOX5AP AMHR2 ANP32A AOX1 APOA1 APOE ARHGAP28 ARHGEF6 ARL4A ARPC2 ARSD ART1
ASCL3 ASMTL ASXL2 ATF1 ATP2B1 ATP2B2 ATP2B3 ATXN10 BHLHE40 BIRC5 CA3 CA4 CALU CAPG CAPZA2 CAV2 CCDC106 CCDC177 CCHCR1 CCR9 CD40 CD63 CD84 CDH3 CDK8
CFH CHMP4A CLCNKB CNPPD1 CPNE6 CPOX CRYGB CST6 CXCR4 CYLD CYP1A2 CYTH1 DAG1 DCTD DDB1 DDB2 DDX31 DGAT1 DGCR6L DIPK2B DLEC1 DNAAF11 DOC2B DPM2 EFNB2
ELAVL2 ENC1 ENDOU EPOR EPS15 ESR1 FAH FAM184A FBLN1 FBXO24 FHL1 FN1 FOXC2 GAA GALR2 GATA1 GDF10 GLUL GMDS GPR22 GSAP GSTA3 HDAC6 HDGFL3 HEMK1
HNRNPH2 HNRNPH3 HRC HSPG2 HTR5A HUNK HUS1 ICOS IDH2 IFT122 IGKC IL12A IL16 IL17RC IL21R IMP4 IMPG1 INO80B INVS ITGA2B ITGAE ITM2B ITPK1 ITPR2 ITSN1
KAT8 KAZALD1 KAZN KBTBD2 KDELR2 KDM4C KIDINS220 KIF18B KRT5 LAMA1 LAMA3 LAMB1 LAMP2 LMBR1L LOC145678 LOC440434 LOC440792 LOXL1 MAGOHB MAP7D1 MAPRE3 MBNL2 MOG MPC2 MTERF3
NOP14-AS1 NOX4 NPAT NPR1 NPRL3 NRF1 NSUN5 NSUN5P1 NT5C NTRK2 NUP214 OAT OCEL1 OR2B2 OSBPL7 P2RY13 P4HTM PATJ PDLIM4 PICALM PIP PIP4K2A PRPF18 PRPF40A PRR14
PRX PYCR3 RAB11FIP2 RBFOX1 RBMX RNF19B RNF34 RPS6KA1 SH3BP5 SLC25A46 STAT3 STK39 STXBP1 SULT1E1 SYK SYTL2 TAPBPL TAX1BP1 TBC1D1 TCF12 TFEB TGFBR1 TGM2 TLE4 TMEM59L
UBE2C UBQLN2 WASHC3 WSB1 XYLB ZNF148 ZSCAN32 ZWINT ZXDB

Down-regulated or lower (140):
DCK, CDH2, CCDC28B, SLC2A6, PRY, PXN, HMGCS1, CTTN, CRHR2, CALR, AMBN, ZC2HC1C, USB1, COQ8A, FOXG1, CYP2A6, COL10A1, BBX, CD47, CA12, DAAM2, NOTCH1, AKTIP, CACNB1, ZNF10,
LAGE3, CD7, B9D1, MYL9, POU2F1, SPDEF, TIMM17B, RAB27A, ERAL1, DAXX, GTF2H5, AMOT, OXCT1, CPS1, NGRN, APC, GFI1B, TFDP1, CSNK1G1, ASB1, ADO, CD84, CYP1A1, HROB, POU2F2,
DENR, NOP14-AS1, ZDHHC6, MNAT1, ARHGEF40, ARPP19, ABCC8, CPS1-IT1, GK, CYP3A43, B4GALT7, RPN1, VAT1, ALDH18A1, CENPE, CEND1, GET1, CCR1, DLGAP5, ATP5MJ, CDC23, ATP5PB, ADGRF5, MAPKAPK2, H4C4,
THAP11, DDX3X, ADCY3, TMEM268, KNOP1, GTF2A1, DPYS, CAPRIN1, AP3D1, CSNK1A1, ACSL5, AGXT, ALDH6A1, ASPH, CAPNS1, ATP6V1D, ME2, ANPEP, GPATCH3, RECK, HAO2, DBH, ADORA1, CAMSAP1, GPER1,
CD86, CALML4, CRYBB1, CNTLN, CCNC, DEGS1, EIF3M, INTS15, CDC14A, AGBL2, QTMAN, ADCY2, DNPH1, ALDH7A1, CEP85, CEACAM21, FDFT1, CD28, ABCC6, KDSR, GNG11, SMC4, STAT5B, CDH18, DEPDC5,
SPDL1, WASF3, EPS8L2, BRD4, BTN3A1, ASAH1, RAI14, CGREF1, PRKACA, CALML3, BCL7B, CIB2, LYRM1, CTNND1, REX1BD

Gene set: CPC006 HA1E 24H-BRD-A36630025-0.35
